Gene list: MK-8353_SW1417
Species: Homo sapiens
Database: Harmonizome dataset Tahoe Therapeutics Tahoe 100M Perturbation Atlas
Description: MK-8353 perturbation in SW1417 cell line (Tahoe Therapeutics)
Set type: drug perturbation
Association: gene-drug perturbation associations by differential expression of gene following drug perturbation
Measurement: gene expression by RNA-seq

Increased expression (100):
PABPC1, TSC22D2, EPS8, H1-0, YWHAZ, NAMPT, RAD21, ZNF292, UBE2H, RBM39, SPAG9, FTL, RYBP, UBR5, FXR1, MATR3, NCKAP1, GAPDH, HSP90AB1, KMT2E, AFDN, RHEB, RAB1A, DSPP, STT3B,
GOLGA4, TPX2, EIF4G2, TRA2A, FNBP1L, CAPZA2, IGF2BP2, XPO1, B2M, NPM1, APLP2, TFG, PPDPF, MARCHF6, USP3, EIF1, MKLN1, SUCO, DCBLD2, RBM33, DYRK1A, ZNF207, EZR, KIF5B, TXNIP,
CALM2, HSP90B1, CANX, PPP1R15A, NR1D2, HNRNPA2B1, SPTBN1, KDM6A, TES, CCNL1, SNX9, MED13L, AHNAK, HMGB2, IFRD1, PUM2, USP9X, MAPK8, JAK1, GSK3B, SEPTIN7, NOP58, ABI1, NEK7, WAC,
JMJD1C, TXNRD1, OGA, YAP1, ABTB2, FAM3C, KMT2C, EHF, EIF3H, LMTK2, PPP6R3, HBP1, TOP1, ZFAND3, NEBL, CTNNB1, LRRC1, RPL12, OXR1, TJP1, RND3, TGFBR2, CUL3, MKI67, NPTN

Decreased expression (100):
MAML2, PTMA, AGAP1, TMSB10, SDK1, ZBTB20, SERPINE2, ZMYND8, NDRG1, GMDS, PTPRN2, EHBP1, RPL35A, CEMIP, EPB41L1, DLG1, BCL2L1, ITGB4, HLA-A, IMMP2L, RPL37A, NFIA, GBE1, EXOC4, HMGA1,
EEPD1, SNTB1, HM13, TPT1, RPS13, CADPS, CTNNA2, P4HA1, SOX4, RPS6, NR6A1, CUX1, RPS12, MYH14, FNDC3B, SLC2A1, RAD51B, ANO1, PPARG, ZKSCAN1, FRAS1, KRT18, RPL9, NUDT4, AKAP12,
MACC1, CMIP, ZHX2, UNC13A, KLK10, TAF15, PITPNC1, TIMP2, HMGA2, CCND1, VOPP1, NKD1, PKM, MGAT5, ZFHX3, EGR1, BTG1, TPM4, USP34, SLCO4A1, MSI2, DYNC2I1, PCSK5, NCOR2, BMP6,
FOSL1, IER3, CTSD, ARHGEF3, S100A6, CCDC91, RPS3, STK39, ZBTB38, ID1, RPS29, ATP9A, TMEM45B, TNIK, S100A2, SRRM3, PATJ, STC2, PTPRR, LAMA4, SCG2, BACE2, THOC2, ANXA4, DIAPH2
